Organism: Homo sapiens
Source: Harmonizome dataset Carcinogenome Chemical Perturbation Carcinogenicity Signatures
Set type: small molecule perturbation
Association: gene-small molecule perturbation associations by differential expression of gene following small molecule perturbation
Measurement: gene expression by L1000 assay

Increased expression (19):
MNAT1, ADGRE5, STAP2, SQOR, HBB, HLA-DRA, HBA1, TCFL5, WIF1, SATB1, RFNG, HSPA1A, HLA-DRB1, TRAK2, ACTR10, CCDC85B, PYCR1, DHRS2, CNRIP1

Decreased expression (17):
DIPK1A BAG3 KIF14 RAI14 CANT1 PTK2 BASP1 SOAT2 SDC1 ANKRD10 SLC19A3 PTPRK OPRK1 HIF1A HELZ NALF1 GHRH

Gene list: CRCGN015_MCF10A.TP53.M_24H:M04
dimethyl hydrogen phosphite 100.3 um perturbation at 24 h in MCF10A.TP53.M (Carcinogenome)
